Gene set: Genes Up-Regulated In STHdhQ7/Q7 Vs STHdhQ111/Q111 Cells In Normal Conditions GSE38001
Species: Mus musculus
Database: Enrichr library HDSigDB Mouse 2021
Study: GSE38001
Set type: gene signatures collected for Huntington's disease research
Resource: https://www.hdinhd.org/

Genes (1064):
Abca1, Abca5, Abca9, Abcc3, Abcg1, Abhd14b, Abi3bp, Acan, Acer3, Ackr3, Acp2, Actg2, Acyp2, Adam19, Adam8, Adamts16, Adamts4, Adamts5, Adcy7, Add3, Adgrf5, Adgrg2, Adgrg6, Adh7, Adm,
Adra2a, Adrb2, Aebp1, Aff3, Aff4, Afp, Ago4, Agps, Agtr2, Aicda, Aknad1, Aldh1b1, Aldh2, Aldh3b1, Alox5ap, Amot, Ampd3, Anapc11, Ang6, Angel1, Angpt4, Angptl4, Ano1, Anpep, Antxr1,
Aoc3, Ap1g2, Ap4e1, Apc2, Aplp1, Apod, Apof, Apol6, Arg1, Arg2, Arhgap20, Arhgap28, Arhgap29, Arhgdib, Arhgef15, Arhgef28, Arhgef3, Arid3a, Arl15, Armcx2, Armcx3, Arnt, Arsa, Arsg, Arsk,
Arx, Asb4, Aspn, Atad2b, Atf7ip2, Atp6v1e1, Atp7a, Atp9a, Auh, Avl9, AW551984, Axin2, B3gnt9, Baalc, Bach1, Baiap2l1, Bcl2l13, Bcl3, Bdh2, Becn1, Bend4, Bgn, Bicc1, Birc3, Bmf,
Bnc1, Bnip3l, Btbd8, Btn1a1, C1qtnf1, C1qtnf12, C1qtnf6, C2cd2, C2cd4c, C3, Cables1, Cacna1b, Cacna1g, Calcoco1, Calcrl, Calhm5, Cand2, Capn6, Caprin2, Caps2, Card10, Carmil1, Carnmt1, Casp12, Cast,
Cat, Cavin2, Cblb, Ccdc125, Ccdc62, Ccdc69, Ccl5, Ccn3, Ccn5, Ccnb2, Ccng2, Ccnq, Cd14, Cd248, Cd302, Cd38, Cd7, Cd80, Cdc14b, Cdc42ep4, Cdc7, Cdh17, Cdhr4, Cdk5r2, Cdkn1b,
Cdkn1c, Cdkn2c, Cdo1, Cdon, Celf4, Cenpa, Cenpk, Cfap20dc, Cfap91, Cfhr4, Cgas, Cgnl1, Ch25h, Chd3, Chfr, Chmp1b, Chst14, Cideb, Cldn10, Cldn15, Clec14a, Clec2f, Cln3, Cmpk1, Cmpk2,
Cmtm7, Cmtm8, Cnnm1, Cnpy4, Cntrob, Cog1, Col1a2, Col23a1, Col3a1, Col5a2, Col5a3, Col6a1, Col6a2, Col6a3, Commd7, Copz2, Cpa2, Cpa4, Cpa6, Cped1, Cpm, Crabp2, Cracd, Crb3, Crebl2,
Crebrf, Crip1, Crk, Crybg3, Csf3, Cthrc1, Ctps2, Ctsb, Ctsh, Cxcl10, Cxcl11, Cxcl3, Cyp1b1, Cyth4, D2hgdh, Daam2, Dapk1, Dapp1, Dbn1, Dcaf17, Dclk1, Dcn, Ddb2, Ddit4l, Ddr2,
Ddx60, Dennd6a, Dera, Dhtkd1, Dhx58, Diras2, Dkk3, Dlc1, Dlx5, Dnajb6, Dnajc15, Dnmt3b, Dnmt3l, Dock11, Dock5, Dop1b, Dpep1, Dpp7, Dpt, Dram1, Dsp, Dtd1, Dtx3l, Dusp1, Dvl2,
Dynll1, Dzip1, Ebf3, Ebna1bp2, Ebpl, Eda, Edem1, Eepd1, Efna2, Efr3b, Eif4h, Elf1, Elfn1, Elmo1, Elmod2, Elovl7, Emb, Emc9, Emilin1, Endou, Enho, Eno2, Enpep, Enpp1, Enpp2,
Entpd3, Eogt, Epas1, Epcam, Ephb2, Eps8l2, Erap1, Erbin, Erc1, Erich2, Errfi1, Esrp2, Etfbkmt, Evc, Evi2a, Exoc3l4, Eya4, F2rl1, F3, F8, Fabp3, Fabp4, Fam110b, Fam114a1, Fam131b,
Fam13c, Fam171b, Fam241a, Fam3c, Fat4, Fbln1, Fbln2, Fbln7, Fbn2, Fbxl13, Fbxo24, Fbxo32, Fes, Fetub, Fgf18, Fgf7, Fgfbp1, Filip1l, Fkbp14, Fkbp9, Flrt1, Fmn1, Fmr1, Fndc3a, Fos,
Foxa1, Foxc1, Foxj3, Foxp1, Frk, Fstl3, Fzd1, Fzd2, Fzd7, Gabarapl1, Gadd45g, Galnt12, Galnt13, Galt, Gas1, Gas2, Gask1b, Gata2, Gata4, Gata6, Gbp11, Gbp2b, Gbp7, Gdf5, Gdi1,
Gfpt1, Gga2, Ggnbp2, Ghr, Gja4, Gk5, Glcci1, Glipr1, Glis3, Glod4, Glt8d1, Glul, Gm2a, Gmfg, Gml2, Gna14, Gnao1, Gnaq, Gng4, Gp1bb, Gpc3, Gpc4, Gpnmb, Gpr135, Gpr153,
Gpr87, Gprc5b, Gpsm3, Gpx7, Grb10, Gsdma2, Gsto2, Gusb, Gypc, H3c13, Hbp1, Hdc, Hebp1, Helz2, Heph, Herc6, Hhat, Hic1, Hif1a, Hnf1b, Homer2, Hopx, Hoxa1, Hoxa10, Hoxa2,
Hoxa3, Hoxa4, Hoxa5, Hoxb2, Hoxb3, Hoxb4, Hoxb9, Hoxd8, Hpgd, Hps1, Hrct1, Hs3st1, Hsd17b11, Hsf4, Hspa14, Hspa2, Ifi27l2b, Ifi35, Ifi44, Ifih1, Ifit1bl1, Ifit3, Ifitm1, Ifnar1, Ift20,
Igdcc4, Igf2bp1, Igfbp3, Igfbp6, Iglon5, Ikbke, Ikbkg, Il13ra1, Il13ra2, Il15, Il15ra, Il18, Il1rl1, Il1rl2, Il1rn, Il34, Il6st, Impact, Inpp5k, Iqank1, Irak3, Irf1, Irf7, Irf9, Irx2,
Irx3, Isg15, Isg20, Islr, Itgb7, Itgbl1, Itih2, Itm2b, Itpkb, Itpripl2, Itsn1, Ivd, Jazf1, Kank3, Kcna4, Kcnd1, Kcnip3, Kcnj15, Kcnk5, Kcnk6, Kctd5, Kdm5c, Kdm7a, Khnyn, Kif5b,
Klf5, Klhl24, Kmt5b, Kng2, Krr1, Krt7, Krt80, L3hypdh, Lama4, Lamc3, Lancl1, Lbp, Lgals3, Lgals3bp, Lgals9, Lhx6, Limch1, Lin54, Lipa, Lman1, Lmbr1, Lox, Loxl1, Loxl4, Lpar2,
Lpar4, Lpcat2, Lpin3, Lrch2, Lrig3, Lrmda, Lrrc17, Lrrc56, Lrrc71, Ltbr, Ly6e, Ly75, Lyplal1, Maf, Mamdc2, Man2a1, Manba, Mansc1, Map1lc3a, Map1lc3b, Map2k6, Map3k5, Map3k7cl, Map4k2, Mapk8,
Mapre1, Marcksl1, Mcf2l, Mecom, Medag, Meg3, Meis1, Mest, Mex3b, Mex3c, Mfap5, Mgam, Mgat4a, Mgst1, Mgst2, Micall2, Mier3, Mir22hg, Mkrn1, Mlkl, Mme, Mmp15, Mmp19, Mmp2, Mmrn2,
Mob3b, Mocos, Mogat2, Morn5, Mospd2, Mospd3, Mpg, Mr1, Mrc2, Mreg, Mrgprf, Mrpl48, Mst1r, Mtm1, Mtmr9, Mtpn, Muc1, Mustn1, Mx2, Mxd4, Myg1, Myo1b, Myo1c, Myo5c, Myom2,
Myorg, Myrf, N4bp2, N4bp2l1, Naalad2, Nabp1, Nadk2, Nanos1, Nap1l3, Naprt, Ndnf, Ndrg1, Ndufs5, Ndufv3, Nenf, Nf1, Nfatc2, Nfatc4, Nfe2l3, Nfkb2, Nfkbiz, Niban1, Nid2, Nipal1, Nlk,
Nlrc5, Nmi, Nmnat3, Nnmt, Nol4l, Notch4, Npepl1, Npr3, Nr1d2, Nr4a2, Nrip2, Nt5dc2, Nudt5, Nudt7, Nxn, Nxnl2, Nynrin, Oas3, Oat, Oaz3, Oga, Ogn, Omd, Osbpl10, Osbpl9,
Osmr, Osr1, Osr2, Otulinl, P2rx6, P4ha2, Paip1, Paip2b, Pank1, Paox, Pappa, Paqr8, Parp10, Parp12, Parp14, Parp9, Pawr, Pax9, Pcdh9, Pcdhb17, Pcdhb18, Pced1a, Pctp, Pde4d, Pde5a,
Pde7a, Pde9a, Pdgfra, Pdk1, Pdlim4, Pear1, Pfkfb1, Pgap2, Pgbd5, Pgpep1, Phactr2, Pheta2, Phex, Phf7, Phf8, Phka2, Phyh, Phyhd1, Phyhipl, Pibf1, Piezo2, Pigp, Pigs, Pip4k2a, Pir,
Pitpna, Pkd2, Pkn3, Pkp3, Pla1a, Plac1, Plac8, Plcg1, Plec, Plekha1, Plekha4, Plekha5, Plekhb2, Plekhg1, Plekhg4, Plekhh2, Plin4, Plpp1, Plppr3, Plscr3, Pnpt1, Poldip2, Pole4, Pon3, Popdc3,
Ppbp, Ppic, Ppm1k, Ppp1r3c, Prickle1, Prim2, Prkag3, Prkch, Prkcz, Prkd1, Procr, Pros1, Prpf8, Prr5l, Prss22, Prss35, Prtg, Prxl2c, Psd, Psmb9, Psme2, Pstpip1, Ptges, Ptgfr, Ptgis,
Ptgr2, Ptpdc1, Ptpre, Ptx3, Pwwp2a, Pxylp1, Pygl, Pygo1, Qsox1, Qtman, Rab11fip2, Rab3d, Rab3il1, Rab42, Rab8a, Rad51c, Ranbp3l, Ranbp9, Rangrf, Rapgefl1, Rasl12, Rassf2, Rbm43, Rbm47, Rbm4b,
Rbmx, Rbp4, Rbpms, Rcor3, Rec114, Rell2, Rep15, Rflnb, Rgcc, Rgs4, Rgs9bp, Rhbdf2, Rhof, Rin2, Riok3, Ripk3, Rnase4, Rnasel, Rnf128, Rnf144a, Rnf207, Rnf213, Rnf41, Rnf43, Rock1,
Rora, Rpap2, Rph3al, Rpp25, Rps6, Rsad2, Rspo1, Rspo2, Rspo3, Rsrp1, Rtkn, Rtl3, Rtl5, Rtn4rl1, Rtp4, Runx1t1, S100a16, S1pr3, Sack1h, Samd9l, Sash1, Sbsn, Scai, Scarf1, Scarf2,
Scel, Scn2a, Scn3a, Scpep1, Sdc2, Sdr39u1, Sec23a, Sec23ip, Selenom, Selenop, Selp, Sema3b, Sema3e, Sema3g, Sema4f, Serpina9, Serpinb9h, Sesn3, Setd4, Sfmbt2, Sfrp2, Sgpp1, Sh2d3c, Sh3kbp1, Shank3,
Shc2, Shisa2, Shisa5, Shtn1, Siae, Sigirr, Sim2, Sipa1, Six5, Skap2, Slc12a1, Slc16a4, Slc17a6, Slc17a7, Slc1a1, Slc1a3, Slc1a6, Slc20a1, Slc22a4, Slc25a14, Slc25a17, Slc25a53, Slc30a3, Slc35a5, Slc35d2,
Slc35f2, Slc38a4, Slc39a8, Slc41a3, Slc43a3, Slc45a3, Slc46a1, Slc75a1, Slc7a2, Slc8b1, Slc9b2, Slco2a1, Smarca1, Smim20, Smurf2, Smyd4, Snai2, Sned1, Snhg11, Snx13, Sorbs1, Sox13, Sox5, Sox7, Sox9,
Sp100, Spag5, Sparcl1, Spata6l, Speg, Spin1, Spink2, Spo11, Srpx2, Ssh3, St3gal6, St6galnac2, Stambpl1, Stap2, Stard13, Stard6, Stat1, Stat2, Stat3, Stat5a, Stat6, Stx3, Stxbp2, Sulf1, Susd4,
Svep1, Syce2, Syk, Syngr4, Synpo, Syt13, Syt17, Sytl1, Sytl4, Tada3, Tafa5, Tanc1, Tanc2, Tank, Tap1, Tapbp, Tbc1d14, Tbc1d16, Tbc1d8b, Tbx15, Tcaf2, Tcea3, Tceal1, Tceanc, Tcf12,
Tcf24, Tcf7l1, Tcfl5, Tcp11l2, Tdrd12, Tdrd7, Tep1, Tex26, Tfcp2l1, Tfpi, Tfr2, Tgfb3, Tgfbi, Tgfbr2, Tgfbr3, Thbd, Thsd7a, Timmdc1, Tinagl1, Tlcd3a, Tle1, Tle2, Tle4, Tle6, Tlr4,
Tm9sf1, Tmem100, Tmem106a, Tmem106b, Tmem125, Tmem140, Tmem141, Tmem150a, Tmem154, Tmem18, Tmem26, Tmem268, Tmem278, Tmem35b, Tmem37, Tmem39a, Tmem64, Tmem71, Tmem80, Tmem86a, Tmem97, Tmem98, Tmf1, Tmtc1, Tmtc4,
Tnfaip1, Tnfaip2, Tnfaip6, Tnfrsf11a, Tnfrsf11b, Tnfrsf19, Tnfrsf1a, Tnfrsf1b, Tnfsf11, Tnk1, Tomm20l, Tox, Traf1, Traf6, Trafd1, Trim14, Trim21, Trim25, Trnp1, Trpm6, Trps1, Tsc22d2, Tshz3, Tspan32, Tspan6,
Ttc12, Ttc21b, Ttc3, Ttc38, Ttc39a, Ttc9, Ttyh3, Tuba4a, Tuba8, Tubg2, Tvp23a, Txndc15, Tysnd1, Uba6, Uba7, Ube3a, Ubfd1, Ulbp1, Ulk2, Unc5c, Usp18, Vamp8, Vash1, Vash2, Vax2,
Vcf1, Vegfd, Vezf1, Vill, Vkorc1, Vma12, Vnn1, Vps53, Vstm5, Vwa1, Wdr17, Wdr31, Wdr81, Wipi1, Wls, Wnt10a, Wnt10b, Wnt16, Wnt2, Wnt5a, Wnt6, Wsb1, Xaf1, Xdh, Ydjc,
Ypel1, Ypel4, Ypel5, Ywhae, Zan, Zbp1, Zbtb4, Zbtb42, Zc3hav1, Zdhhc20, Zfp28, Zic1, Zpbp2, Zranb1
